Organism: Homo sapiens
Source: Enrichr library Proteomics Drug Atlas 2023
Set type: proteins whose abundance changes after treatment with a compound
Resource: https://www.nature.com/articles/s41587-022-01539-0

Up-regulated or higher (146):
- ZNF354B (zinc finger protein 354B)
- B2M (beta-2-microglobulin)
- TIMM9 (translocase of inner mitochondrial membrane 9)
- TOMM5 (translocase of outer mitochondrial membrane 5)
- CYP24A1 (cytochrome P450 family 24 subfamily A member 1)
- ENO1 (enolase 1)
- NEU1 (neuraminidase 1)
- CES3 (carboxylesterase 3)
- RNASET2 (ribonuclease T2)
- LZTS1 (leucine zipper tumor suppressor 1)
- ICOSLG (inducible T cell costimulator ligand)
- POLK (DNA polymerase kappa)
- ATP6V1F (ATPase H+ transporting V1 subunit F)
- CYBA (cytochrome b-245 alpha chain)
- STARD3NL (STARD3 N-terminal like)
- CMPK2 (cytidine/uridine monophosphate kinase 2)
- BAHCC1 (BAH domain and coiled-coil containing 1)
- PLAUR (plasminogen activator, urokinase receptor)
- CTSV (cathepsin V)
- MDP1 (magnesium dependent phosphatase 1)
- SLC25A39 (solute carrier family 25 member 39)
- LSM3 (LSM3 homolog, U6 small nuclear RNA and mRNA degradation associated)
- RMI2 (RecQ mediated genome instability 2)
- FBXO41 (F-box protein 41)
- TTC17 (tetratricopeptide repeat domain 17)
- ZNF33A (zinc finger protein 33A)
- TIMM8B (translocase of inner mitochondrial membrane 8 homolog B)
- RNF6 (ring finger protein 6)
- MT1F (metallothionein 1F)
- FITM2 (fat storage inducing transmembrane protein 2)
- SLC25A28 (solute carrier family 25 member 28)
- ACTB (actin beta)
- FBXW4 (F-box and WD repeat domain containing 4)
- H2AZ1 (H2A.Z variant histone 1)
- NOTCH3 (notch receptor 3)
- PAIP2 (poly(A) binding protein interacting protein 2)
- PRKCH (protein kinase C eta)
- VPS37C (VPS37C subunit of ESCRT-I)
- TMC5 (transmembrane channel like 5)
- PSAP (prosaposin)
- CDK18 (cyclin dependent kinase 18)
- PTRHD1 (peptidyl-tRNA hydrolase domain containing 1)
- TIMM10 (translocase of inner mitochondrial membrane 10)
- PLEKHA4 (pleckstrin homology domain containing A4)
- TIMM13 (translocase of inner mitochondrial membrane 13)
- FOXC1 (forkhead box C1)
- SLC2A13 (solute carrier family 2 member 13)
- AREG (amphiregulin)
- TMSB10 (thymosin beta 10)
- SHANK3 (SH3 and multiple ankyrin repeat domains 3)
- SFR1 (SWI5 dependent homologous recombination repair protein 1)
- TBX3 (T-box transcription factor 3)
- TRMT112 (tRNA methyltransferase activator subunit 11-2)
- ANP32A (acidic nuclear phosphoprotein 32 family member A)
- THAP9 (THAP domain containing 9)
- PBX3 (PBX homeobox 3)
- ISCA2 (iron-sulfur cluster assembly 2)
- MT1E (metallothionein 1E)
- MSX1 (msh homeobox 1)
- EID2 (EP300 interacting inhibitor of differentiation 2)
- ACTBL2 (actin beta like 2)
- ADGRL1 (adhesion G protein-coupled receptor L1)
- GPAM (glycerol-3-phosphate acyltransferase, mitochondrial)
- COX6B1 (cytochrome c oxidase subunit 6B1)
- ARID3B (AT-rich interaction domain 3B)
- RNF126 (ring finger protein 126)
- HOXB9 (homeobox B9)
- PPP1R26 (protein phosphatase 1 regulatory subunit 26)
- MDM2 (MDM2 proto-oncogene)
- BRD8 (bromodomain containing 8)
- ACY1 (aminoacylase 1)
- WASHC4 (WASH complex subunit 4)
- PDE7A (phosphodiesterase 7A)
- GTF3C6 (general transcription factor IIIC subunit 6)
- TXNDC12 (thioredoxin domain containing 12)
- EED (embryonic ectoderm development)
- DKK1 (dickkopf Wnt signaling pathway inhibitor 1)
- GNAI3 (G protein subunit alpha i3)
- SERPINI1 (serpin family I member 1)
- PFDN1 (prefoldin subunit 1)
- BSDC1 (BSD domain containing 1)
- PRELID3B (PRELI domain containing 3B)
- AASDH (aminoadipate-semialdehyde dehydrogenase)
- RABAC1 (Rab acceptor 1)
- ARG2 (arginase 2)
- RREB1 (ras responsive element binding protein 1)
- SMIM19 (small integral membrane protein 19)
- MT1X (metallothionein 1X)
- NDE1 (nudE neurodevelopment protein 1)
- CSTF2T (cleavage stimulation factor subunit 2 tau variant)
- PPP1R2 (protein phosphatase 1 regulatory inhibitor subunit 2)
- FDX1 (ferredoxin 1)
- COL17A1 (collagen type XVII alpha 1 chain)
- PTMS (parathymosin)
- LAMB1 (laminin subunit beta 1)
- ADPRH (ADP-ribosylarginine hydrolase)
- TRPM7 (transient receptor potential cation channel subfamily M member 7)
- WHR1 (winged helix repair factor 1)
- SLC16A6 (solute carrier family 16 member 6)
- TRIM29 (tripartite motif containing 29)
- CMIP (c-Maf inducing protein)
- GABPB2 (GA binding protein transcription factor subunit beta 2)
- OASL (2'-5'-oligoadenylate synthetase like)
- ZNRF2 (zinc and ring finger 2)
- TUSC2 (tumor suppressor 2, mitochondrial calcium regulator)
- EIF4EBP1 (eukaryotic translation initiation factor 4E binding protein 1)
- MKS1 (MKS transition zone complex subunit 1)
- DRC9 (dynein regulatory complex subunit 9)
- MYCBP (MYC binding protein)
- ADIRF (adipogenesis regulatory factor)
- TTLL4 (tubulin tyrosine ligase like 4)
- POLR2I (RNA polymerase II subunit I)
- TOR1AIP2 (torsin 1A interacting protein 2)
- SOX6 (SRY-box transcription factor 6)
- ABCA12 (ATP binding cassette subfamily A member 12)
- H1-0 (H1.0 linker histone)
- MT2A (metallothionein 2A)
- KLF4 (KLF transcription factor 4)
- SYTL2 (synaptotagmin like 2)
- SPC24 (SPC24 component of NDC80 kinetochore complex)
- SEMA6B (semaphorin 6B)
- RASSF8 (Ras association domain family member 8)
- RAB27B (RAB27B, member RAS oncogene family)
- BCL2L12 (BCL2 like 12)
- RCAN3 (regulator of calcineurin 3)
- PTMA (prothymosin alpha)
- AZGP1 (alpha-2-glycoprotein 1, zinc-binding)
- GINS3 (GINS complex subunit 3)
- CHP1 (calcineurin like EF-hand protein 1)
- GID8 (GID complex subunit 8 homolog)
- TTPA (alpha tocopherol transfer protein)
- NKTR (natural killer cell triggering receptor)
- COMMD8 (COMM domain containing 8)
- DERPC (DERPC proline and glycine rich nuclear protein)
- TIMM10B (translocase of inner mitochondrial membrane 10B)
- BLOC1S5 (biogenesis of lysosomal organelles complex 1 subunit 5)
- SOCS6 (suppressor of cytokine signaling 6)
- ZC3H10 (zinc finger CCCH-type containing 10)
- RNF220 (ring finger protein 220)
- BAIAP2 (BAR/IMD domain containing adaptor protein 2)
- PDLIM3 (PDZ and LIM domain 3)
- ALKBH7 (alkB homolog 7, RNA demethylase)
- TAF10 (TATA-box binding protein associated factor 10)
- ATXN1L (ataxin 1 like)
- NR4A1 (nuclear receptor subfamily 4 group A member 1)
- GPRC5B (G protein-coupled receptor class C group 5 member B)

Down-regulated or lower (143):
ADAM22 ALDH1A1 ALG11 ALS2CL AMN1 ANAPC11 ANO8 ANTKMT APOB APOBEC3B ARHGEF6 ATP9B AXL B3GALNT1 B3GLCT BCO2 CAMTA2 CAV1 CCDC158 CCN1 CCN2 CCNQ CDKN1A CEP55 CES2
CKM CLCN6 COX10 COX11 CRIM1 CSNK1G1 DES DHCR24 DLG2 DMD DRC4 DSTYK EEF1A1 EFCAB14 ENTPD7 EPHB3 F2 F5 FADS1 FBXO17 FDFT1 FICD FRK FSIP2 HACE1
HBA1 HMGCR HMGCS1 IL10RB IL13RA1 ITPK1 ITPKC KCTD17 LEPROTL1 LIPA LIX1L LOXL2 LRP6 LTN1 LYRM1 LYST MAIP1 MAP2 MARCHF6 MARK2 MB21D2 MLF1 MOSPD1 MPP2 MSMO1
MTUS2 NEDD4 NHEJ1 NIPA1 NT5C2 PARVA PCSK9 PLA2G6 PMS2 POP5 PPARD PRKAB2 PRMT6 PRSS12 PRXL2A PSMB3 PTP4A2 RAB3D RAP1B RCBTB1 RCE1 RERE RGPD2 RHOB RHOBTB3
RHOD RHOQ RITA1 RMDN2 RNF139 RRAS SCARA3 SDHAF3 SEPTIN4 SERPINB8 SERPINE1 SERPING1 SGSH SLC12A4 SLC2A3 SLC30A5 SLC30A7 SLC38A2 SMURF2 SON SPPL2A STARD4 STXBP5 TAF1A TC2N
TET3 TMED2 TMEM200A TNFRSF21 TOP1MT TPRG1L TRIM23 TRIML2 TRNP1 TULP4 VSIG10 VTN WHAMM WNT16 ZDHHC3 ZNF100 ZNF524 ZNF624

Set: Dipyridamole
